# phorbol ester 12-O-tetradecanoylphorbol-13-acetate (TPA) 27924 mouse GSE40849 sample 3256

Organism: Mus musculus
Source: Enrichr library Drug Perturbations from GEO
Set type: genes differentially expressed after treatment with a drug or compound
Resource: http://www.ncbi.nlm.nih.gov/geo/

Up-regulated or higher (296):
Lce1h, Kprp, Cobl, Lce6a, Nuak1, Asprv1, Dpep1, Atp10b, Scara5, Ckb, Krtap12-23, Crnn, Zim1, Txnip, Hmgcs2, Sparc, Krtap3-1, Lce1i, Carns1, Krtap5-3, Krt23, Cd34, Klf9, Lce1l, Oas1f,
Actc1, Igfbp5, Ogn, Krt33a, Or6c8, AF357355, Aif1l, Npbwr1, Krtap4-8, Lox, Sema3b, Calm4, Ano7, Krt10, Efhd1, Sts, Col14a1, Itgbl1, Ccl21f, Nos1, Gprc5d, Mmp12, Col3a1, Orm1, Itm2a,
Cd74, Gpc3, Krtap4-26, Krtap4-1, Defb8, Krtap4-16, Gpc6, Casq1, Angptl7, Krt31, Fkbp7, Serpina3b, Myh3, Skint10, Eno3, Krt33b, Fcgbpl1, Glt8d2, Trgv6, Igsf10, Lce1d, Abca9, Myh8, Tnni1, Clec3b,
Tnnc1, Nmu, Xkrx, Atosa, Skint8, Meg3, Krtap10-4, Krtap9-3, Nccrp1, Dkkl1, Col1a1, Itih5, Krtap5-1, Lrrc17, Gan, Col1a2, Aspn, Mug1, Mylpf, Fndc1, Lce1f, Abca5, Atp6v0d2, Bbox1, Sprr4,
Nova1, Mymk, Serpinf1, Smpd3, Wfdc21, Krtap7-1, Ccr4, Myl6b, Wfdc3, Krt15, Krt85, Trp53inp1, Mir365-1, Sult5a1, Psors1c2, H2-Aa, Myh2, Lce1a2, Mir380, Creb3l1, Pate11, Skint3, Acsbg1, Mamdc2, Skint9,
Agpat5, Ca6, H2-Ab1, Krtap9-20, Clca1, Krt78, Gata6, Pltp, Krt25, Ecm2, Krtap20-2, Retnla, Lce1b, Cd72, Peg3, Paqr7, Krtap10-22, Casp14, Pdgfrl, Pcolce, Krtap3-3, Fbxo32, Angptl1, Krtap4-25, Slc40a1,
Mb, Krtap4-7, Mir377, Mfap5, Spink7, Hamp2, Rasgrp1, Lce1m, Cyp27a1, Ces1d, Atp1b1, Krtap2-20, Mir675, Serpina12, Igf2, Cyp2g1, Mrgprb3, Slc24a3, Adh1, Cyp2e1, Hal, Rtl3, Ache, Krt71, Mill1,
C1qtnf3, Slurp1, Hrnr, Lum, Klk5, Pdk4, Fabp3, Gm21953, Nid1, Elmod1, Pvalb, Mylk4, Clca2, Fndc9, Krtap8-1, Dym, Serpinb7, S100a3, Casq2, Skint2, Krtap24-1, Lce1k, Ncam1, Lce1c, Rnf225,
Mir300, Gpnmb, Flg2, Otop3, Dapl1, Tmprss11f, Mfap2, Opcml, Cdh11, Myl4, Krt27, Cyp2b19, Cthrc1, Slc26a7, Mir134, Myoz1, Tsc22d3, Col6a2, Mab21l4, Krtap10-10, Osr2, Sfrp2, Skint4, Serpinb6e, Elovl5,
Timp3, Fmo2, Nrep, Krtap4-9, Per1, Prss35, Krt28, Slc6a19, Lhpp, Krtap4-2, Tnnc2, Fn1, P2ry4, Cpz, Zbtb16, Ampd1, Krt77, Ccl27al, Gm4553, Ccdc80, Loricrin, Sema3d, Sostdc1, Susd2, Cilp,
H19, Mt4, Copz2, Tnmd, Krtap9-22, Mc5r, Cox6a2, Aloxe3, Krtap1-3, Islr, Lrrc15, Them5, D730001G18RIK, Lce1a1, Krtap1-4, Adamts14, Krtap11-1, Ldaf1, Mboat2, Wnt2, Slamf7, Depp1, Lratd1, H2-Ea, Kdelr3,
Mfap4, Alox12e, Scd3, Ccn3, Igfbp6, Krtap9-1, Krt72, Slurp2, Lama2, Crct1, Krt13, Stra6, Lce1e, Dyrk1b, Pck1, Ucp3, Atp2a1, H2-Eb1, Gabrp, Mir410, Tgfb2

Down-regulated or lower (304):
Nek2, Etv4, Chil3, Ccl4, Fpr1, Glt1d1, Nrg1, Ier3, Csta3, Stc1, Pdpn, Gsta4, Smc2, Lipg, Cep55, Cfap298, Serpinb6c, Fam162a, Gm5150, Dgat2l6, Ankrd2, Cdhr1, E2f8, Mtbp, Tinagl1,
Lamc2, Defb4, Upp1, Il1rl1, Nifk, Gpr15lg, Anp32e, Clec4e, Rad51, Sgo1, Hilpda, Incenp, Smim3, Rps6ka4, Prss12, Reg1, Utp4, Hbegf, Serpinb2, Timm8a1, Sgo2a, Crabp2, Mcoln2, Cxcl5, Mcm4,
Plau, Ifi202b, Ccnb1ip1, Prg4, Ccl2, Ppat, Plek, Urah, Hmgb2, Gins1, Msr1, Serpina3m, Sprr2h, Timp1, Nek6, Mphosph10, Cth, Hnrnpa3, Selp, Klk13, Hells, Nfkbid, Cxcl2, Ifitm1, Snora16a,
Gjb2, Plk2, Tgm3, Itpk1, Trim30b, Krt16, Ddias, Grem1, Ccl7, Tnfaip6, Ptgs2, Gtf2f1, Csf3r, Clec5a, Treml2, Cenpe, Rrm2, Rptn, Snord58b, Mmp1b, Spp1, Ca9, Areg, Defb3, Ccr1,
Mrgpra2a, Tmigd1, Timcc, Pak6, Stom, Cenpq, Sirpd, Trem1, Stx11, Dusp6, Aqp3, Plaur, Bcl2l15, S100a9, Rad51ap1, Defb14, Cenpn, Nop58, Ltb4r1, Gm6793, Ccl3, Serpinb3a, Nqo1, Thbs1, Mmp9,
Brix1, Fgf23, Cpxm1, Nppb, Tipin, Snord3a, Lgi2, Acod1, Ppm1g, Sell, Akr1b8, Rrs1, Trip13, Itgam, Lrrc25, Apol7c, Gm5476, Clcf1, Rrm1, Slc39a14, Lig1, Gk, Dsg3, S100a8, Slpi,
Klra2, Hspd1, Ankrd1, Mir142, Treml4, Raet1b, Tnc, Sprr2d, Scarna13, Ubash3b, Spatc1, Lcn2, Krt6a, Shcbp1, Tlr1, Mcemp1, Cemip, Tbc1d2, Has2, Slc15a3, Rarres2, Cyp7b1, Gsr, Dbf4, Set,
Ppbp, Pfkl, Lamb3, Pgap6, Hp, Asns, Sprr2f, Ngf, Sh2d5, Sbno2, Cip2a, Cxcr2, Lce3a, Cotl1, Cxcl12, Hdc, Srgn, Lyar, Sprr2g, Ptx3, Saa3, Saa2, Fscn1, Cdca8, Slc16a3,
Cyp4f18, Arg1, Sec14l2, Pus7l, Ptprz1, Klk14, Sprr2e, A530064D06RIK, Samd12, Wfdc12, Il4ra, Slc2a3, Tslp, Fgf7, Phlda1, Pglyrp3, Mmp13, Hcar2, Tarm1, Pla2g4e, Adam8, Tnf, Mrto4, Il1b, Gm5424,
Tfec, Lrg1, Ccnb1, Socs3, Tmprss11g, Il33, Cmss1, Orc1, Epgn, Procr, Steap4, Snord38a, Osm, Ska3, Krt6b, Slc25a48, Trem3, Dsc2, Il6, Lce3f, Nhp2, Ripk3, Spink12, Tpx2, Samsn1,
Itga3, Il24, Asf1b, Cd300ld, Gmppb, Slfn4, Itga2, Ifitm6, Pi15, Junb, Tmprss11b, Serpinb3b, Il19, Ptges, Clec4d, Cxcl13, Pilra, Aurka, Has3, Cd14, Aqp9, Tars1, Ca4, Inhba, Sprr2b,
Adm, Lilrb4b, Galnt3, Duox1, BC117090, Klk6, Thbd, Cxcl3, Serpine1, Sod3, Mmp8, Mcm3, Pglyrp1, Coch, Cstdc4, Hmga2, Plk1, Ldlr, Slc7a11, Il1r1, Nlrp3, Odc1, Chi3l1, Mmp3, Retnlg,
Ms4a6d, Serpina3n, Sprr2j-ps, Bcl3

Study: GSE40849
